# BC-53-HT63_0.1uM

Organism: Homo sapiens
Source: Harmonizome dataset NIBR DRUG-seq U2OS MoA Box Gene Expression Profiles
Set type: drug perturbation
Association: gene-drug perturbation associations by differential expression of gene following drug perturbation
Measurement: gene expression by RNA-seq

Dose=0.1uM, Olomoucine, CDK1 Inhibitors;Inhibitors of Signal Transduction Pathways;CDK2 Inhibitors;CDK5 Inhibitors targeting CDK1, CDK2, CDK5 (Novartis, 4592)

Increased expression (56):
- RPS14 (ribosomal protein S14)
- GPRIN3 (GPRIN family member 3)
- POP5 (POP5 ribonuclease P/MRP subunit)
- RPS15 (ribosomal protein S15)
- COX8A (cytochrome c oxidase subunit 8A)
- LAMTOR4 (late endosomal/lysosomal adaptor, MAPK and MTOR activator 4)
- MYL12B (myosin light chain 12B)
- TBCB (tubulin folding cofactor B)
- NDUFB10 (NADH:ubiquinone oxidoreductase subunit B10)
- PRAF2 (PRA1 domain family member 2)
- RPL18 (ribosomal protein L18)
- RPS5 (ribosomal protein S5)
- NDUFA3 (NADH:ubiquinone oxidoreductase subunit A3)
- POLR2L (RNA polymerase II, I and III subunit L)
- RPL37A (ribosomal protein L37a)
- ROMO1 (reactive oxygen species modulator 1)
- BUD31 (BUD31 spliceosome associated protein)
- NDUFA11 (NADH:ubiquinone oxidoreductase subunit A11)
- COMMD4 (COMM domain containing 4)
- KRT17 (keratin 17)
- AP2S1 (adaptor related protein complex 2 subunit sigma 1)
- C19orf33 (chromosome 19 open reading frame 33)
- RPLP2 (ribosomal protein lateral stalk subunit P2)
- FBXW5 (F-box and WD repeat domain containing 5)
- PSMB6 (proteasome 20S subunit beta 6)
- ATOX1 (antioxidant 1 copper chaperone)
- SNRPB (small nuclear ribonucleoprotein polypeptides B and B1)
- RPSA (ribosomal protein SA)
- MFGE8 (milk fat globule EGF and factor V/VIII domain containing)
- GSDMD (gasdermin D)
- CTSA (cathepsin A)
- APEH (acylaminoacyl-peptide hydrolase)
- PRMT1 (protein arginine methyltransferase 1)
- ECHS1 (enoyl-CoA hydratase, short chain 1)
- UQCC3 (ubiquinol-cytochrome c reductase complex assembly factor 3)
- UQCR11 (ubiquinol-cytochrome c reductase, complex III subunit XI)
- GNA12 (G protein subunit alpha 12)
- PHPT1 (phosphohistidine phosphatase 1)
- RPL18A (ribosomal protein L18a)
- RPS27 (ribosomal protein S27)
- LGALS1 (galectin 1)
- PPP1CA (protein phosphatase 1 catalytic subunit alpha)
- MLF2 (myeloid leukemia factor 2)
- TNNI3 (troponin I3, cardiac type)
- MYDGF (myeloid derived growth factor)
- SEMA4A (semaphorin 4A)
- CST3 (cystatin C)
- LMNA (lamin A/C)
- SF3B6 (splicing factor 3b subunit 6)
- KCNJ3 (potassium inwardly rectifying channel subfamily J member 3)
- PPDPF (pancreatic progenitor cell differentiation and proliferation factor)
- RPS29 (ribosomal protein S29)
- PTOV1 (PTOV1 extended AT-hook containing adaptor protein)
- FAU (FAU ubiquitin like and ribosomal protein S30 fusion)
- NDUFV1 (NADH:ubiquinone oxidoreductase core subunit V1)
- ARL2 (ARF like GTPase 2)

Decreased expression (19):
MAGED1 ISCA1 CDIPT ANKRD40 SF1 ZNF740 EIF3F SYVN1 MAEA MMP2 TP53RK KIF1B APOLD1 EIF2S1 SRSF2 RTF1 MAP3K4 DDIT3 HMGA2

Link: https://pubchem.ncbi.nlm.nih.gov/compound/4592
